Organism: Homo sapiens
Source: Enrichr library LINCS L1000 Chem Pert
Set type: genes differentially expressed after treatment with a drug or compound
Resource: https://clue.io/

Up-regulated or higher (96):
ABR, ACKR4, ACTG1, ADAMTS8, ADAR, ADGRL4, AKAP13, ALDH7A1, ALG12, ALG8, ALOX5AP, ARHGEF18, ASCL1, ATP2A3, ATP2B1, ATP6V0E1, B3GALNT1, BBIP1, BEX4, BHLHE40, BIRC2, CAMK2B, CAPN10, CCDC144A, CCKAR,
CD40, CDC14B, CDK10, CDK5R1, CHN1, COQ8A, COX7A2, CREB1, CRKL, CRTAP, CTBP2, CTH, DIMT1, DPYSL4, DRD1, DYNC1LI2, EDEM1, EIF3A, EXT1, FAM53B, FDFT1, FTSJ1, GAPDH, GFAP, GLRX,
GTPBP8, H2BC8, HAVCR1, HTR5A, IL27RA, ITGB1BP1, ITPR1, KAT8, KAZN, KCNJ1, KCNMA1, LAMP2, LMX1B, LPCAT4, MAP2K2, MEIS3P1, MT1G, MTHFD2, MTMR7, MVB12B, NAV2, NBR1, NCR3, NEU2, NR2E3,
NRSN2, NRTN, NSUN6, OGFRL1, PIGF, PLS1, PPFIBP2, PPIA, PPWD1, PREPL, PRPF18, PVALB, PVR, RAC2, TALDO1, TANC2, ZNF329, ZWILCH, ZWINT, ZXDB, ZXDC

Down-regulated or lower (41):
ABCF1, ANKRD2, ANO2, AP3S2, ASGR2, BABAM2, BRCA2, C5, CCND3, CCR9, CHI3L1, DERA, DLG3, DNAJC16, EED, EHD1, EXOC3, FAT1, FBN1, FHL2, FKBP4, FN1, GABRR2, GIT2, HERC6,
IFNA2, INPP1, KLHL21, MBNL1, MROH7, NPEPL1, NRG1, PKLR, REEP4, RELB, RFX5, SMYD3, SOX11, SPEN, TRPM3, ZNF839

Set: CPC006 HCT116 6H-pp-30-11.1
